Organism: Homo sapiens
Source: Enrichr library LINCS L1000 Chem Pert Consensus Sigs
Set type: genes differentially expressed after treatment with a drug or compound
Resource: https://maayanlab.cloud/sigcom-lincs/#/Download

Up-regulated or higher (248):
ABCA8, ABCC3, ABHD14A, ABLIM1, ACTA2, ACTG2, ADAM19, ADGRG2, ADH1B, ADO, AFP, AGR2, AHR, AKAP12, AKR1B10, AKR1C1, AKR1C2, AKR1C3, ALDH1A1, ALDH3A1, AMIGO2, ANXA1, ANXA3, APOA1, ARHGAP25,
ASPH, ATP1A1, ATP8B1, ATP9B, BASP1, BATF, BCL6, BEX3, BID, BPHL, BTG2, C1QTNF3, CACNA2D2, CADM1, CALCA, CALCRL, CCNB1, CD320, CD36, CDC20, CDKN3, CES1, CFI, CHAC1, CHGB,
CHRDL1, CILP, CIRBP, CITED1, CKS2, CLDN1, CLU, CNOT4, CNPY2, COG7, COL10A1, COL4A5, COL4A6, COL5A2, COMMD4, CRABP1, CRK, CSRP1, CST3, CTNND2, CTSC, CXCL5, CXCL8, DAPK1, DHDDS,
DPY19L1, DPYSL2, DPYSL3, DUSP2, EGR2, EIF4G1, ERAP2, ERF, F3, FABP5, FEZ1, FLRT3, FOSB, FSD1, FST, FUT8, G0S2, GAS1, GATA6, GGT1, GGTLC1, GMDS, GOLGA8A, GPATCH8, GPC3,
GPX2, GRAMD1B, GSN, GYG2, HACD1, HACD2, HAUS2, HNRNPA2B1, HNRNPM, HOPX, ID1, IFI16, IFRD2, IGF2BP3, IGFBP6, IKZF1, IL16, INHBB, ITGAL, ITM2A, KDM5D, KRT18, KRT8, KYNU, LAMB3,
LAPTM4B, LCN2, LGALS3, LGALS3BP, LGR4, LMCD1, LMO2, LPCAT1, LPP, LRP8, LSM7, MAB21L2, MAP2K2, MECOM, MEIS1, METRN, MFAP5, MGAM, MPHOSPH8, MRPL12, MRPL17, MSLN, MYH11, MYO5C, MYRF,
NAB1, NDUFA7, NEFM, NPEPL1, NPIPB3, NPTXR, NQO2, NR2F6, NRCAM, NTS, OGN, OPN3, P4HTM, PAK1, PCBP4, PCNA, PDE4D, PDPN, PGC, PHACTR2, PITPNM1, PLAU, PLEKHJ1, PLN, PLXNC1,
PNMA8A, PNPLA6, POU2AF1, PPBP, PRF1, PTCH1, PTGS2, PTHLH, PURA, PVALB, RAD23B, RARRES2, RASSF2, RGS13, RNF167, RNH1, ROBO1, ROBO3, RPS4Y1, RTN2, SEL1L3, SELENOP, SEMA3B, SERPINA1, SFRP4,
SFTPA2, SFTPD, SIRPA, SLAMF7, SLC16A1, SLC16A4, SLC35G2, SLC37A4, SLC6A14, SLC75A1, SLPI, SMARCA1, SOBP, SORBS1, SORL1, SOX17, SPATA20, SPINK1, SPINK2, SRSF6, ST6GALNAC2, STON1, SV2B, TENT5A, TESC,
TEX10, TGFBI, TGFBR2, THBS2, THBS4, TM4SF1, TMC5, TMED3, TNFRSF12A, TNFRSF17, TP53I3, TSPAN8, TUBA4A, TUBB3, UBE2S, VNN1, VSNL1, ZBTB20, ZDHHC24, ZNF160, ZNF589, ZNF721, ZYX

Down-regulated or lower (245):
ACOX1, ACP5, ACSL1, ACSM3, ADAMDEC1, ADCY9, ADD3, ADORA2B, AGRN, AIMP1, AK1, APBB2, AQP3, ARPP19, ARPP21, ATP5PD, ATP6AP2, AUTS2, BBOX1, BGN, CA2, CALM3, CALML5, CAPG, CAST,
CAV2, CD163, CD9, CDC42EP3, CDC50A, CDH1, CDKN2A, CENPU, CHPT1, CHST15, CKB, CLCA4, CLDN10, CNN3, CNOT8, CPB1, CRABP2, CREBBP, CRNN, CRYBG1, CST6, CSTB, CTSK, CTSZ, CX3CL1,
CXCL14, CYB5R1, CYP1A2, CYP1B1, DDAH1, DIO2, DLD, DLK1, DNAJB6, DNAJB9, DOCK4, DPM1, DPY19L4, ECM1, EFHD1, EFNB2, EIF5B, ELF4, EMX2, ENAH, ENO2, EPN2, ERAP1, ETNPPL, FBXO3,
FGFR2, FGFR3, FKBP1A, FOXG1, FTH1, FXYD5, GCC2, GLO1, GLUD1, GLUL, GNG11, GNPTAB, GREM1, GUCY1A1, GUCY1B1, GUK1, HBS1L, HERC5, HERPUD1, HMOX1, HNMT, HSPA1A, HSPA4L, IFI44, IGFBP5,
INTS12, ITM2C, JMJD6, KIFAP3, KLF2, KLHL2, KRAS, KRT1, KRT14, KRT15, KRT5, KRT6A, LAMTOR3, LAPTM5, LEF1, LRIG1, LTF, LUM, LY6D, LY6E, LY86, LYPD3, MAGEA12, MAGEA3, MAGEA6,
MAPK1, MARCKS, MARCKSL1, MKNK1, MLF1, MMADHC, MME, MPC1, MPP1, MRTFB, MSMO1, MT1G, MT1M, MTERF3, MYB, MYO6, NAA15, NAT1, NBPF10, NCK2, NDRG1, NDUFA5, NEBL, NFAT5, NMD3,
NMI, NMT2, NOTCH3, NR3C2, NRIP3, NT5E, NUPR1, OAT, ODR4, OLFML2B, PAPSS1, PARP12, PCLO, PDCD10, PDCD4, PDE2A, PDE4B, PGAM1, PIK3R1, PLAAT4, PLIN2, PLPP3, PLSCR3, PLXND1, POLG2,
POLR1D, PPP1R3C, PRAME, PRELID3B, PRKAR2B, PSMF1, PTX3, RAB13, RARRES1, RFNG, RGCC, RGS2, RHOB, RIOK3, RND3, RNF11, RPS5, RPS6KA2, RUBCN, S100A2, S100A7, SCRG1, SCUBE2, SEC24B, SEC31A,
SELENBP1, SERINC5, SERP1, SFN, SH2B3, SH3BGRL3, SLC25A14, SLC3A1, SLC4A4, SMURF2, SORBS2, SPAG1, SPRR1B, SQSTM1, SRPK2, STK26, TACSTD2, TBC1D9, TBXA2R, TCTA, TGFBR3, THBS1, TIMM9, TMEM45A, TMSB15A,
TP53BP2, TRAPPC8, TRPS1, TSC22D1, TSPAN12, TSPYL5, TXNDC9, TYRP1, UGCG, VAMP8, VCAM1, VEGFA, VPS28, WASHC4, WBP2, WDR7, YME1L1, ZBTB18, ZFAND1, ZNF277

Gene list: Ro-10-5824
